AE-00-YK74_0.1uM
Homo sapiens, Harmonizome dataset NIBR DRUG-seq U2OS MoA Box Gene Expression Profiles

Dose=0.1uM, ApoB Secretion Inhibitors (Novartis)

Set type: drug perturbation
Association: gene-drug perturbation associations by differential expression of gene following drug perturbation
Measurement: gene expression by RNA-seq

Decreased expression (1):
PRPF19
